# AC-95-MR73_1uM

Organism: Homo sapiens
Source: Harmonizome dataset NIBR DRUG-seq U2OS MoA Box Gene Expression Profiles
Set type: drug perturbation
Association: gene-drug perturbation associations by differential expression of gene following drug perturbation
Measurement: gene expression by RNA-seq

Dose=1uM, Cyclizine, Drugs Acting on Histamine Receptors targeting HRH1, SULT1E1 (Novartis, 6726)

Increased expression (2):
- FAU (FAU ubiquitin like and ribosomal protein S30 fusion)
- NDUFB11 (NADH:ubiquinone oxidoreductase subunit B11)

Link: https://pubchem.ncbi.nlm.nih.gov/compound/6726
